BRD-K57080016_-666_HA1E_6.0_h_80.0_um
Homo sapiens, Harmonizome dataset LINCS L1000 CMAP Signatures of Differentially Expressed Genes for Small Molecules

Set type: small molecule perturbation
Association: gene-small molecule associations by differential expression of gene following small molecule perturbation
Measurement: gene expression by L1000 assay

Increased expression (40):
NEB ANXA1 TCF4 EPAS1 1060P11.3 SPON2 S100A9 COX7A1 ID1 BAMBI PLPP1 GPER1 OSR2 MNAT1 SERPING1 TGFBR3 EGF C1S ARID5B CFD ACTA1 CD40 LPL FGFR2 DNAJB9
RCAN1 ADIRF CD58 SPINK1 IGHM AKR1B10 NR1D2 PCSK5 PALLD GNAI1 ATF3 FHL1 HMGCS1 CDKN1B ARG2

Decreased expression (37):
- P2RX5 (purinergic receptor P2X 5)
- STEAP3 (STEAP3 metalloreductase)
- GCH1 (GTP cyclohydrolase 1)
- MLPH (melanophilin)
- TM4SF1 (transmembrane 4 L six family member 1)
- FOSL1 (FOS like 1, AP-1 transcription factor subunit)
- HOXB2 (homeobox B2)
- PTX3 (pentraxin 3)
- SLC16A3 (solute carrier family 16 member 3)
- HMGA2 (high mobility group AT-hook 2)
- DUSP6 (dual specificity phosphatase 6)
- TMEM158 (transmembrane protein 158)
- AK2 (adenylate kinase 2)
- IER3 (immediate early response 3)
- TFPI2 (tissue factor pathway inhibitor 2)
- SOX9 (SRY-box transcription factor 9)
- CXCL1 (C-X-C motif chemokine ligand 1)
- PRMT1 (protein arginine methyltransferase 1)
- PHLDA2 (pleckstrin homology like domain family A member 2)
- MYC (MYC proto-oncogene, bHLH transcription factor)
- EXOSC4 (exosome component 4)
- ZNF91 (zinc finger protein 91)
- CYTH1 (cytohesin 1)
- DUSP4 (dual specificity phosphatase 4)
- NOP16 (NOP16 nucleolar protein)
- IL6ST (interleukin 6 cytokine family signal transducer)
- NT5E (5'-nucleotidase ecto)
- PHLDA1 (pleckstrin homology like domain family A member 1)
- SLC43A3 (solute carrier family 43 member 3)
- ENC1 (ectodermal-neural cortex 1)
- CAPG (capping actin protein, gelsolin like)
- MOK (MOK protein kinase)
- GALNT6 (polypeptide N-acetylgalactosaminyltransferase 6)
- VNN1 (vanin 1)
- EIF5A (eukaryotic translation initiation factor 5A)
- LIF (LIF interleukin 6 family cytokine)
- CCND1 (cyclin D1)
